Organism: Homo sapiens
Source: Enrichr library LINCS L1000 Chem Pert
Set type: genes differentially expressed after treatment with a drug or compound
Resource: https://clue.io/

Up-regulated or higher (238):
POGLUT2, PRR14, KCNAB1, KIT, DHX9, CEP85, P2RY2, BAG3, COPZ1, TMEM258, MARS1, L1CAM, CLU, KAT8, KIF1C, FOXC2, DNAJB4, CFH, COTL1, CD3E, ADAR, NRSN2, PREP, OR10J1, RASGRP2,
NFATC4, JAG2, SUZ12, PLS1, BRCA2, ARHGAP19, DCAF11, FOXI1, DDX27, THOC2, FGFR3, TEDC2, NOS3, FLT1, MARCHF1, DKFZP434A062, NRG1, IRX4, CHAC1, APOD, CMAS, MIA2, CDC20, TRIM2, FSHB,
ATP13A1, TMEM144, ASCC3, KBTBD11, ITSN2, ELK1, BABAM2, KDM6A, ABCE1, DDR2, CAPRIN1, POP4, VAMP1, EMX1, RTN3, RELB, IDUA, UTP25, CEP68, BRD3OS, AHR, CLEC16A, JAK2, TMEM94, ENSA,
DCAF6, GJB5, IL17RC, DGKE, ATP6V0E1, DPYD, MAPKBP1, MCOLN1, DENR, KLHL11, IDH1, AGPAT3, CWC25, PROS1, BNIP3, HAX1, ULK2, HMOX2, ALG12, DECR2, ANK2, ADIPOR2, HOXC5, HLA-F-AS1, CPNE6,
FZD9, RBCK1, ARFGAP1, ALDH4A1, ASGR2, ANXA2P1, ELOB, H4C3, ATP8B2, CGREF1, PTPN12, RSU1, DBP, MAPKAPK5, AKT3, DMPK, CYP2E1, MLLT11, ADH5, ARHGAP22, MYO9B, RAB14, CYP1A2, ZCCHC24, CCDC144A,
ADCYAP1, IFT74, AHCYL2, KYAT3, NPAS1, IKBKB, NRTN, KIAA0509, PMM2, ANXA2P2, CCHCR1, CTNNA1, ALDH7A1, STAMBP, ARHGEF6, APP, ASCL1, NRXN2, FRZB, CAPN9, NR3C1, NR2F6, ZNF132, CYLD, DLGAP2,
CUL4B, DNMT3L, GRM1, AKAP10, FMO5, NSMAF, KCNN4, AFF1, IKBKE, ACSL5, ULBP1, RAB15, FBXO24, TJP1, ADAM20, EIF1AX, ITGA4, INPP5D, PPIA, KLHL26, PKP3, GCLC, AKR1A1, LINC00574, GALR2,
HEG1, STK10, ATP6V1A, IFT122, SDHAF3, GNG5, PCM1, AKIRIN2-AS1, DRD1, COIL, HADHA, CORT, FPR2, ACAA2, ALOX5AP, HSPA1L, CFLAR, CDV3, EPN2, IFNW1, ATP6V0A1, AGRN, CCNA2, ZNF821, CLEC11A,
IL17RB, ABR, IL2RB, ABI2, FAM120A, ALG6, H3C3, ATP2B3, GTPBP8, FERMT2, NEU2, PACSIN3, IPO7, NOSIP, CXCR6, DTX2, ALPK1, APOC4, ART3, AGPAT4, APOE, ANKRA2, CHRNA2, ATF7IP, QKI,
PYCR3, CDC14B, BTF3P11, LSM12, IDH2, DCX, INPP5B, BAX, KDM5B, ETV2, AKAP1, APLNR, SYTL2

Down-regulated or lower (77):
E2F4, HAVCR1, CLIC3, HINT1, CCND3, CBS, EDDM3B, ELAC2, SEC61A2, ATP4A, BOP1, ADRA1A, COL6A1, GOLPH3, INTS15, CASP10, PCM1, SOX11, ARID4A, XPO7, IFNA2, RPS6, NCK2, SMAD3, EIF4B,
ASMT, EPCIP, FER1L4, AMBN, SLC37A4, ATRX, LRRC15, H4C4, EXOSC4, NUDT21, CR2, GRIN2A, CHRNA4, SLC2A6, CDX1, GUF1, LINC00472, CD6, ARIH2, SH3BP5, FOS, DTNA, DNTTIP2, AKR7A3, ASGR1,
RFX5, CTRB2, CXCR3, TNIP1, PPP1R17, CTBS, DPP6, GNB1L, APBB2, ABHD5, HMGCS1, BRD3, TUBB6, ELF5, SPDL1, CLDN7, EED, COBLL1, CBLN1, SNTB2, APP, DUSP4, EIF2B3, CD47, AAK1,
ARL1, FBLN2

Gene list: CPC006 HT29 24H-BRD-K53903639-80.0
